CPC013 HA1E 6H-bg fa 0953-10.0
Homo sapiens, Enrichr library LINCS L1000 Chem Pert

Set type: genes differentially expressed after treatment with a drug or compound
Resource: https://clue.io/

Up-regulated or higher (57):
- ANO10 (anoctamin 10)
- CD44 (CD44 molecule (IN blood group))
- CLCNKB (chloride voltage-gated channel Kb)
- DMP1 (dentin matrix acidic phosphoprotein 1)
- DTNA (dystrobrevin alpha)
- HAVCR1 (hepatitis A virus cellular receptor 1)
- HINT1 (histidine triad nucleotide binding protein 1)
- HTR5A (5-hydroxytryptamine receptor 5A)
- IFT81 (intraflagellar transport 81)
- IL22RA1 (interleukin 22 receptor subunit alpha 1)
- INHBE (inhibin subunit beta E)
- ITCH (itchy E3 ubiquitin protein ligase)
- ITGA2B (integrin subunit alpha 2b)
- ITGB3 (integrin subunit beta 3)
- ITGBL1 (integrin subunit beta like 1)
- KCNJ12 (potassium inwardly rectifying channel subfamily J member 12)
- KCNMA1 (potassium calcium-activated channel subfamily M alpha 1)
- KRT6A (keratin 6A)
- LMO4 (LIM domain only 4)
- LSM14A (LSM14A mRNA processing body assembly factor)
- MELK (maternal embryonic leucine zipper kinase)
- MS4A12 (membrane spanning 4-domains A12)
- MSX1 (msh homeobox 1)
- NPR2 (natriuretic peptide receptor 2)
- NPRL3 (NPR3 like, GATOR1 complex subunit)
- NPTN (neuroplastin)
- NQO2 (N-ribosyldihydronicotinamide:quinone dehydrogenase 2)
- NR0B1 (nuclear receptor subfamily 0 group B member 1)
- NR0B2 (nuclear receptor subfamily 0 group B member 2)
- NR4A2 (nuclear receptor subfamily 4 group A member 2)
- NR4A3 (nuclear receptor subfamily 4 group A member 3)
- NRIP2 (nuclear receptor interacting protein 2)
- NRIP3 (nuclear receptor interacting protein 3)
- NRP1 (neuropilin 1)
- PHACTR1 (phosphatase and actin regulator 1)
- PKLR (pyruvate kinase L/R)
- PLCE1 (phospholipase C epsilon 1)
- POLR1HASP (POLR1H antisense, pseudogene)
- PPP1R12B (protein phosphatase 1 regulatory subunit 12B)
- PRDM5 (PR/SET domain 5)
- PTK2B (protein tyrosine kinase 2 beta)
- PTMA (prothymosin alpha)
- SYNRG (synergin gamma)
- TADA3 (transcriptional adaptor 3)
- TM4SF1 (transmembrane 4 L six family member 1)
- UTP14A (UTP14A small subunit processome component)
- WFDC8 (WAP four-disulfide core domain 8)
- YRDC (yrdC N6-threonylcarbamoyltransferase domain containing)
- ZFAND5 (zinc finger AN1-type containing 5)
- ZNF10 (zinc finger protein 10)
- ZNF839 (zinc finger protein 839)
- ZNF84 (zinc finger protein 84)
- ZNRF4 (zinc and ring finger 4)
- ZP2 (zona pellucida glycoprotein 2)
- ZRSR2 (zinc finger CCCH-type, RNA binding motif and serine/arginine rich 2)
- ZZEF1 (zinc finger ZZ-type and EF-hand domain containing 1)
- ZZZ3 (zinc finger ZZ-type containing 3)

Down-regulated or lower (38):
SORBS3, BIRC2, CEP83, CYTL1, ADO, RTN2, COMT, ARHGAP25, TNFRSF4, CREBBP, FAM174B, HROB, COPB2, PLEKHM1, CHEK2, ATXN7L1, AIMP2, HRH4, GATA3, AICDA, CYP2A7, APBB2, STK10, SUGCT, NGRN,
GAPDH, RAB21, COMMD4, CRYZ, CCL18, CNTLN, CYBB, ALDH6A1, CENPM, BABAM2, ESRRA, IKBKE, IKBKB
